Set: TYRO3 knockdown 96h HA1E
Species: Homo sapiens
Database: Enrichr library L1000 Kinase and GPCR Perturbations
Set type: genes differentially expressed after knockdown, knockout, mutation or overexpression of the named gene
Resource: https://clue.io/

Up-regulated or higher (300):
AACS, ACVR2B, AGRP, ALPK1, AMFR, ANKRD40CL, AOC4P, AP1B1, AP3S2, APBB1IP, APBB3, APOL5, ARHGEF4, ARMC9, ARSD, ATP6V0A2, ATXN2L, AVPR1A, BCAP31, BCAS1, BCAT2, BCL2L13, BIN2, BLTP3B, BMP10,
BPY2, BTN3A3, C1D, C2orf42, CACNA1B, CACNA1C, CASP4, CASP8, CCDC81, CCRL2, CCT8L2, CD22, CD4, CDKL1, CDS2, CDX1, CEACAM8, CENPT, CFAP44, CFAP46, CHRNA6, CISD1, CLDN14, CLPX, CNNM2,
CNTN2, COPS2, CRACDL, CRB1, CRYGA, CSH2, CSHL1, CSTPP1, CT62, CTAGE1, CUEDC2, CXXC4, CYP2A13, CYTH2, DDIT4, DDR1-DT, DEF8, DKK2, DMC1, DNASE2, DYM, DYRK1A, EEIG1, ELL2, EPB41L4A,
EPHA5, EXOC1, EZH2, FAH, FAM135A, FAM224A, FAM50B, FICD, FLJ20712, FLOT1, FOLR2, FOXD3, FOXK2, FRY, FSCN3, FSHB, GABRB1, GABRR2, GAL, GALNT3, GAS8-AS1, GBX1, GHRHR, GML, GNRHR,
GPBP1L1, GPD2, GPR157, GPR173, GPR39, GPR75, H2AP, H4C11, HAP1, HARS1, HCG9, HEXA-AS1, HNF1A, HOXA4, HPD, HYDIN, ICAM3, IDUA, IFNA7, IFT20, IL33, IL5RA, IL9R, INSL6, KCNC2,
KCND3, KCNJ14, KCNK7, KDM3A, KIF25-AS1, KIR2DS4, KLK14, KLK15, KLKB1, KRT20, KRTAP4-7, KRTAP9-9, LAMC2, LGALS13, LILRB5, LINC00574, LINC01587, LINC03124, LLPH, LMO1, LPCAT3, LRP2BP, LTB4R2, LY6G5C, MAML3,
MAP1LC3B, MAP2, MAP3K13, MAPK13, MBP, METTL1, MGAT5, MLH3, MREG, MRPS18A, MT3, MTNR1A, MUSK, MYBPC3, NARS1, NEUROG1, NFKB2, NFKBIA, NME8, NOCT, NOD2, NOX5, NUP54, NUP62CL, NXF2,
OGFR, OPRL1, OR10H1, OR12D3, PANK3, PAPOLG, PAPPA2, PCDHA9, PCDHGA11, PCDHGA9, PCSK2, PDCD10, PDE3A, PDHA2, PGLYRP1, PHKG2, PLEKHA8P1, PNN, POLD4, POLR2K, POU2F3, POU3F3, PPARD, PPIAL4A, PPM1A,
PPP2R5A, PPP5C, PRB3, PRB4, PRDM11, PRKCQ, PRO2964, PRPS1L1, PRRX2, PSMC6, PTCD3, PTPN2, PZP, QPCTL, RAB32, RAB3GAP1, RAI1, RBL1, RDX, RECQL5, RELA, RIOK3, RNF17, RNF19A, ROBO4,
RPGRIP1L, S100A1, S1PR2, SAMD14, SARDH, SCN1A, SIAH1, SLC14A2, SLC38A6, SLC68A1, SMG9, SNAPC5, SNTA1, SOX21, SP2, SPATA31F2P, SQOR, STAT2, TAAR2, TACR1, TAF1A, TBC1D2, TBL1XR1, TCFL5, TDG,
TERF2IP, TESPA1, TEX13B, TFPI, THNSL1, TIAM2, TLE6, TM9SF1, TMEM63A, TMEM8B, TMUB2, TNNI3K, TNP2, TONSL, TPP1, TPST1, TRAFD1, TRMT11, TRPM1, TULP2, TUSC2, UNC13B, UPK3A, USP7, VEGFB,
VN1R1, VPS13C, VPS16, WDR25, WDR7, WSCD2, WTAP, WWP2, XPNPEP3, YEATS4, YIPF5, YTHDC1, ZBED8, ZBTB24, ZBTB25, ZDHHC13, ZIC4, ZNF221, ZNF292, ZNF335, ZNF460, ZNF614, ZNF76, ZSCAN9, ZSWIM1

Down-regulated or lower (300):
GOLGA3, TOR1A, NF2, KLF7, LOC100131532, PLAA, SLC2A1, ZNF780B, MYL4, TMEM238L, PIP4K2B, PDZRN3, TCF3, TLE1, ELF5, GRIK4, RPS6KA6, P2RY4, PPP4R2, PTGDR, HBEGF, RNF126P1, ADAM2, CASR, SLC1A6,
MPL, TMSB15A, KCNA3, EFNA5, DNAJC11, VCPIP1, LRP6, COXFA4, BRD1, SRP14, MSH3, LPAR4, CCL16, CATR1, BCORL1, GLI2, GPR32, PCDHB17P, CCNI, DUSP3, PRR3, EGLN1, ZNF407, TNFRSF4, LOC728855,
PDE12, KCNA10, HOXD9, CYP2F1, PPWD1, IFNA17, ATP2C1, ZNF24, ACOXL, SUPT4H1, ZNF215, MYO7B, CILK1, FUT4, MAP3K12, MAN1A2, PABPN1, DNMBP, SOX1, RALB, COTL1, AOAH, MBNL1, RASL10A, OR2J2,
AP2B1, ZNF234, BTBD7, TACC1, SSR2, TOE1, LMNA, LRCH1, C1orf21, SYNCRIP, GBX2, RRP15, DELEC1, CBLB, TOP3A, SLC25A30, NCOR2, ARPC5, NUCKS1, CDC27, GTPBP10, MYO10, SFRP5, WEE1, CTBP2,
PHF8, IFNA10, DNAJC28, KIAA0509, BEAN1, BIN3-IT1, SGCA, SNTB1, TRBV10-2, CABP5, CNGB3, JMJD6, CRHBP, IFT54, YKT6, SRSF4, HTR7P1, CENPA, CNOT9, NPEPPS, ART3, KRR1, ALAD, KLHL18, TBL1Y,
GABRQ, CHRM2, GRHL2, CCNF, NGB, OPRM1, OR5I1, LOC79999, MCM6, CDC45, ADPGK, SLC19A4P, KCNH6, BBS7, KIAA1654, CFAP68, NES, FLRT1, GUCY1B2, KHDRBS1, GJA5, PDX1, HAX1, IFNA8, PRY,
FXR2, CENPN, SUPT20H, COL5A2, EDNRB, POLG, CHSY1, NDST3, CYP4F8, TFB1M, TBCD, CRTAM, IFNA2, KIF3C, PIN1, SINHCAF, F12, MRPS34, RFPL1, TMEM127, MLLT1, RHD, GLYAT, MKRN3, SLC23A2,
SLC13A3, MLEC, GRB10, NOP14-AS1, PAGE4, TMCO1, OR10H2, POU6F1, CPAP, RND3, CYP2B6, SLC25A31, SMARCC1, CDH15, PCGF2, TNFSF11, LRIT1, FCAR, SCN10A, PRODH2, C1orf105, IMPG1, CRHR2, RRN3P1, P2RX3,
THSD7A, COPG2IT1, PHF14, PDZD7, LMX1B, NPY1R, MBOAT7, PKD1L1-AS1, IL5, MTSS2, GUCA1B, ANO10, MAPK8, SLCO1B1, CHRNB4, MGC13053, GABPB1, CPSF1, SLC15A1, RBBP4, KHSRP, NRP1, ANAPC13, LARP4, KCNQ1,
CUBN, LOC100505960, RPP38, LARP1, PARPBP, CLCNKB, ACADL, SGPL1, A4GALT, LRFN3, SPOCK1, RAD54B, IFNA21, LATS1, LOC100131298, SLC35A2, OSBP2, DIAPH2-AS1, GLRA3, GYS1, PIK3R4, GLG1, OVOL2, FUS, OR2F2,
ADAMTSL2, LOC220077, TLL1, RUNX1, LPAL2, PVT1, ANGPT2, CPA4, CYP2C8, NRIP2, DYRK2, ZNF362, IFNA4, OR7C2, FAU, HSPB7, DPYS, NFIL3, ADAM10, CHD4, YY2, TMBIM6, MVB12B, PAPOLB, NOP2,
KLHL25, TRIM46, ZNF41, UMOD, POP1, NR1D2, ATXN3L, ACIN1, ATRNL1, SOX14, KPNA3, PMCHL1, HDDC2, BNIP1, POLR2I, CSN3, BMP15, LEP, SLC34A1, CHRND, NALF1, LECT2, PRAMEF10, MAPRE3, BCLAF1
